Set: GSE156067 PCOS 12D Hs SubcutAdipose
Species: Homo sapiens
Database: Enrichr library Diabetes Perturbations GEO 2022
Study: GSE156067
Set type: genes differentially expressed in disease samples or models against controls
Resource: https://appyters.maayanlab.cloud/#/Gene_Expression_T2D_Signatures

Down-regulated or lower (199):
ABCG1, ACHE, ACOT6, ACSF2, ACSL5, ACSM5, ACVR1C, ADIRF, ADORA1, ADRB1, AGT, ALDH1L1, ANKEF1, ANO5, APOC1, AQP7, ASPNAT, ATG9B, ATP1A2, AZGP1, BBOX1, BTLA, CADM3, CASKIN1, CASQ2,
CASZ1, CCDC169-SOHLH2, CD38, CDK15, CEBPA, CEMP1, CHI3L2, CHIA, CHST8, CHURC1-FNTB, CIDEA, CIMAP3, CITED1, CKMT1A, CKMT1B, CKMT2, CLMN, COBL, CPT1B, CRTAC1, CSF2RA, CSPG5, CYP4F12, CYP4F22, DEFB132,
DHRS9, DMRTA1, DNAH9, DTX1, ENPP3, EPB42, F5, FABP5, FABP7, FAM151A, FAM47E-STBD1, FAM78B, FCGR2B, FCHO1, FCN1, FCRLA, FFAR4, FGR, GFAP, GIPR, GLP2R, GLYCTK, GPAM, GPAT3, GPD1,
GPR34, GRK3, GYG2, HADH, HCAR2, HCAR3, HPGD, HPSE2, HSD17B14, HSD3B1, ICA1, IL1B, IQSEC3, ITIH1, KCNA2, KCNB1, KCNIP2, KIAA0040, KL, KLB, KLHL31, KRT14, KRT16, KRT79, L3MBTL4,
LDHD, LGALS12, LONRF3, LPL, LRRC4C, LRRC9, LTF, LVRN, MAOB, MC5R, MCAM, MESP1, MGAT3, MOGAT1, MPP7, MRAP, MTTP, MYEF2, MYH14, MYO18B, MYZAP, NEUROG3, NKD2, NMB, NPIPA2,
NR1H3, NUTM2A, NWD2, OAS1, OASL, P2RY12, PALMD, PCDH19, PCK1, PDE1B, PDE3B, PDE8B, PDZD2, PECR, PFKFB1, PKD1L1, PKD2L1, PKP2, PLEKHH1, PLIN4, PLIN5, PNLIPRP3, PNPLA3, PPP1R1B, PPP1R9A,
PRRT4, PWP2, RASD2, RASGRF2, RASGRP1, RBP4, RDH5, RET, RGPD4, RIMS4, RNF125, RNF157, RP1, RPH3AL, RRAGD, RUNDC3B, RXRG, S100B, SCAMP5, SCGN, SGK2, SH2D3C, SH3TC1, SLC19A3, SLC29A2,
SLC2A4, SLC6A12, SLC7A4, SLCO2A1, SLCO4C1, SNX10, SRCIN1, STAR, SV2A, SYN2, SYNM, TF, TFCP2L1, THRSP, TMC6, TMEM132C, TMEM37, TPPP, TSHR, TSPAN13, UCP2, YBX2, ZNF816-ZNF321P, ZNF831
